Gene list: CPC013 A549 6H-BRD-A10523515-10.0
Species: Homo sapiens
Database: Enrichr library LINCS L1000 Chem Pert
Set type: genes differentially expressed after treatment with a drug or compound
Resource: https://clue.io/

Up-regulated or higher (55):
- GYS1 (glycogen synthase 1)
- FMO2 (flavin containing dimethylaniline monoxygenase 2)
- BAHD1 (bromo adjacent homology domain containing 1)
- EIF1AX (eukaryotic translation initiation factor 1A X-linked)
- TNFRSF4 (TNF receptor superfamily member 4)
- ARTN (artemin)
- CDK10 (cyclin dependent kinase 10)
- PROS1 (protein S)
- GABRP (gamma-aminobutyric acid type A receptor subunit pi)
- IGHM (immunoglobulin heavy constant mu)
- ADGRB1 (adhesion G protein-coupled receptor B1)
- NOS3 (nitric oxide synthase 3)
- CASP6 (caspase 6)
- BTRC (beta-transducin repeat containing E3 ubiquitin protein ligase)
- DDX52 (DExD-box helicase 52)
- GRID2 (glutamate ionotropic receptor delta type subunit 2)
- CLDN18 (claudin 18)
- ANGPT2 (angiopoietin 2)
- DMTN (dematin actin binding protein)
- DENR (density regulated re-initiation and release factor)
- PLSCR1 (phospholipid scramblase 1)
- HESX1 (HESX homeobox 1)
- BLNK (B cell linker)
- AFF1 (ALF transcription elongation factor 1)
- AURKA (aurora kinase A)
- DNAAF2 (dynein axonemal assembly factor 2)
- C1D (C1D nuclear receptor corepressor)
- CAPN1 (calpain 1)
- MAN2B1 (mannosidase alpha class 2B member 1)
- ATF4 (activating transcription factor 4)
- C5 (complement C5)
- GAB2 (GRB2 associated binding protein 2)
- HSPH1 (heat shock protein family H (Hsp110) member 1)
- EPHB1 (EPH receptor B1)
- ASIC2 (acid sensing ion channel subunit 2)
- MARCKS (myristoylated alanine rich protein kinase C substrate)
- GNAI3 (G protein subunit alpha i3)
- GTF2E2 (general transcription factor IIE subunit 2)
- SLC25A46 (solute carrier family 25 member 46)
- BLOC1S1 (biogenesis of lysosomal organelles complex 1 subunit 1)
- CCL5 (C-C motif chemokine ligand 5)
- TMEM94 (transmembrane protein 94)
- PPP2R5A (protein phosphatase 2 regulatory subunit B'alpha)
- DHRS12 (dehydrogenase/reductase 12)
- ERAP1 (endoplasmic reticulum aminopeptidase 1)
- NUBP2 (NUBP iron-sulfur cluster assembly factor 2, cytosolic)
- ARL3 (ARF like GTPase 3)
- ECEL1 (endothelin converting enzyme like 1)
- CD55 (CD55 molecule (Cromer blood group))
- AZI2 (5-azacytidine induced 2)
- ERG (ETS transcription factor ERG)
- BFSP2 (beaded filament structural protein 2)
- ASCL1 (achaete-scute family bHLH transcription factor 1)
- H4C4 (H4 clustered histone 4)
- SPATA6 (spermatogenesis associated 6)

Down-regulated or lower (46):
- ADARB1 (adenosine deaminase RNA specific B1)
- ADIPOR2 (adiponectin receptor 2)
- ADK (adenosine kinase)
- ARL2BP (ARF like GTPase 2 binding protein)
- ASPH (aspartate beta-hydroxylase)
- ATF1 (activating transcription factor 1)
- BNIP3 (BCL2 interacting protein 3)
- CDC42 (cell division cycle 42)
- CDKL3 (cyclin dependent kinase like 3)
- CRELD2 (CRELD disulfide isomerase 2)
- CRK (CRK proto-oncogene, adaptor protein)
- CTDP1 (CTD phosphatase 1)
- CTTN (cortactin)
- CUL9 (cullin 9)
- CXCL2 (C-X-C motif chemokine ligand 2)
- CXXC1 (CXXC finger protein 1)
- DTNB (dystrobrevin beta)
- EXOSC4 (exosome component 4)
- ID3 (inhibitor of DNA binding 3)
- IDS (iduronate 2-sulfatase)
- IFNA2 (interferon alpha 2)
- IMPG1 (interphotoreceptor matrix proteoglycan 1)
- INPP4A (inositol polyphosphate-4-phosphatase type I A)
- INPP5D (inositol polyphosphate-5-phosphatase D)
- ISG20 (interferon stimulated exonuclease gene 20)
- ITM2B (integral membrane protein 2B)
- ITPR2 (inositol 1,4,5-trisphosphate receptor type 2)
- ITSN1 (intersectin 1)
- KLHL26 (kelch like family member 26)
- KLK10 (kallikrein related peptidase 10)
- L1CAM (L1 cell adhesion molecule)
- LRP10 (LDL receptor related protein 10)
- MEAK7 (MTOR associated protein MEAK7)
- NCKAP1 (NCK associated protein 1)
- NR0B1 (nuclear receptor subfamily 0 group B member 1)
- NR0B2 (nuclear receptor subfamily 0 group B member 2)
- NRP1 (neuropilin 1)
- PREPL (prolyl endopeptidase like)
- PTGES (prostaglandin E synthase)
- RRAGA (Ras related GTP binding A)
- SYNRG (synergin gamma)
- TBP (TATA-box binding protein)
- TCF12 (transcription factor 12)
- TCFL5 (transcription factor like 5)
- USP1 (ubiquitin specific peptidase 1)
- ZSCAN32 (zinc finger and SCAN domain containing 32)
